BI 2536
Homo sapiens, Harmonizome dataset DeepCoverMOA Drug Mechanisms of Action

Link: https://pubchem.ncbi.nlm.nih.gov/compound/11364421
Set type: drug perturbation
Association: gene-small molecule associations by differential expression of gene following small molecule perturbation
Measurement: protein expression by mass spectrometry

High expression (100):
DHRS2 APOB NDFIP1 TNFRSF10D IDI1 TMEM59 HMGCR NDFIP2 MAP2 SMTN FDFT1 HMMR GCH1 PCSK9 CKAP2 NEU1 MAP1LC3B2 TMEM64 STARD4 SGO2 LAPTM4A ITM2B CDKN1A APLP2 TAX1BP1
ANLN MSMO1 ABHD2 TSPAN3 NCOA4 ITM2C BAIAP3 SQLE CKAP2L TACC3 MVD UNC5B LDLR TNFSF9 LSS BUB1 GAS2L3 CLIC3 APOE MVK SORBS1 FAT3 IFNGR1 EPPK1 MFGE8
SLFN5 BCORL1 AURKA NBR1 ASPM CENPF NKD2 LPIN1 CDC20 KIF20A GLUL CCNB1 PEG10 PLD3 CDCA3 HMGCS1 SACK1D SDCBP TNFRSF12A TUFT1 CLU SCD PTTG1IP SPDL1 KIF11
TK1 NUSAP1 AZGP1 SLC30A3 INCENP FASN UBE2S DCXR DLGAP5 MTHFR RNF149 GINM1 ZER1 RELT THEMIS2 TROAP MLLT3 SLC25A1 TST RETSAT SGSH UGCG SLC9A1 ABHD3 AP1S2

Low expression (100):
TRIB1, HOXB8, TNS4, ELF3, EREG, NR1D1, NRP1, ZFP36L1, HOXA7, NPHP3, KMT2B, PPRC1, NR1D2, CYP24A1, HOXB7, MAZ, ARHGAP44, GPAT2, PHLDA1, TNS2, JADE2, CXXC5, MYBL2, PDE4B, IFIT1,
RAD51AP1, NAV3, OTX1, ZFP64, NKX2-8, SCNN1A, PLAU, MMACHC, UNG, IL27RA, MLPH, WDR76, ZNF22, PLIN2, RCHY1, ZBTB4, AKAP12, CBX6, TXNDC15, CC2D2A, CASP4, ZUP1, ODAD2, TCF12, SYDE1,
TCF7, SAMD12, SYTL3, EGR1, MROH6, FGFBP1, RAP1GAP, WNT10B, DUSP4, ERRFI1, BORA, TFAP4, RARA, TRAF5, IER5L, CCDC59, SEMA6B, HELLS, E2F8, CDCA7, KSR2, UBXN8, ESCO2, ZNF507, ZNF768,
RGPD8, WEE1, TCF3, TFPI, RHOBTB3, CDIN1, ZNF395, MACC1, KCTD15, SHLD2, ZIC5, WSB2, SLC16A6, IRS1, KIFC3, TPD52L1, CLN5, TSKU, MCM10, L1RE1, ZNF444, GRHL2, ZFP1, HS3ST1, KRTCAP3
